Organism: Homo sapiens
Source: Harmonizome dataset Carcinogenome Chemical Perturbation Carcinogenicity Signatures
Set type: small molecule perturbation
Association: gene-small molecule perturbation associations by differential expression of gene following small molecule perturbation
Measurement: gene expression by L1000 assay

Increased expression (749):
ALDOC, STX1A, DNM1, CDPF1, TBC1D10C, POLD4, FOXO4, ZDHHC6, PLA2G15, LGMN, TAC4, ST3GAL5, CBR1, RPS6KA1, STXBP1, UBE2L6, H2BC12, GNAI2, MCOLN1, ZFP36, AMDHD2, CARMIL1, LSR, DFFA, CCND3,
CORO1A, CEBPZ, FCHO1, NIT1, TMEM50A, STIMATE, TBPL1, PTPN1, NR1H2, GET1, TMCO1, HLA-DMA, H2BC21, INTS3, ABCF3, TCEA2, NUCB2, SIGIRR, PPP1R13B, COG7, DUSP6, EGR1, TERF2IP, SKIC2, HSPA1A,
ARFIP2, LRPAP1, MALT1, CALM3, UBE3C, TIPARP, PDE6D, MVP, COG2, SLC25A4, GTF2A2, RAB11FIP1, RSU1, CYCS, CAB39, TNFSF9, HMOX1, PIK3R4, NOTCH1, ABHD4, RPS6KB2, BAMBI, SETD3, UNC93B1, CGRRF1,
TRAPPC6A, TIMP2, PRKCD, SETD1A, GCDH, CNPY4, ZNF646, GOLGA7, HDGFL3, MNAT1, ID2, IGFBP3, BNIP3L, ATG2A, CYTH1, KCTD13, YPEL5, KIF5C, PIK3R3, ATP6V1D, ORMDL2, KDM3A, MAPK3, H2BC5, SYNE2,
TXNL4B, SLC2A6, PHKG2, CLEC16A, GSTP1, DNAJB1, BBC3, CCNA1, PIM2, CCDC92, SMARCD2, CAP1, NUDT9, BORCS6, TCF15, STUB1, CTR9, PPARD, TNFRSF13B, HSD17B10, LRP10, BACE2, GFOD1, KHDC4, TTLL3,
CCDC71, RNF167, ACAD10, MAN2B1, AAMDC, MUC3B, SFTPB, PXMP4, SH3BP1, JADE2, RTN2, ROGDI, LSM1, CCDC28A, RAB3A, RBBP5, GIPC1, ATP6V0B, PSMD9, PCMT1, ATP1B2, ZNF212, PCSK1N, RBM6, SLC12A9,
CYP11B2, PHF1, MLEC, BTG2, AARS1, BBS4, HS3ST2, RND1, DENND2D, H2AC6, SHARPIN, ELAVL3, SLC25A44, RBKS, PRR13, E2F2, CYP2A13, MLLT11, ANO10, TYW2, SEMA6C, GPR162, FASTKD5, TLE6, GOLGB1,
MKNK1, DCUN1D4, TOP6BL, HMG20B, PBXIP1, GSTT2B, TREM2, TWF2, FBXO2, SDK2, INTS8, PRUNE1, DPH2, DHDDS, POLG2, GET3, AKAP8, PLCH2, KIFBP, INTS5, USP7, BIN3, ADGRL1, PAFAH1B3, CNNM4,
STAT3, GNAI1, SATB1, ARVCF, FAM110D, APBB1, IQCC, SIN3B, AMN, MKLN1, SPEG, SNAP29, ARID5A, LCMT1, NOL3, FRS2, STAT1, YJU2B, TP53BP1, SEPHS2, CAND2, ACTR6, SPSB3, H1-2, TTC1,
GNB5, NDUFB3, DHX29, ARL3, FIG4, CDKN1C, ASTE1, MAST3, ICAM1, CSRNP2, KDM5A, RAB4A, NPHS1, RASA4, CPM, TNFSF12, GPBP1L1, ZNF394, MAPK8IP2, SF3B4, DZANK1, ALKBH4, AKAP8L, SNAPC2, TRAPPC14,
RSF1, FABP3, HECTD3, TUBB2B, SDF2, GABARAPL2, PLPPR2, RMC1, PPP1CA, TUSC2, UBE2W, ASB6, PPFIA3, H2BC9, RAC2, AKIRIN1, CLDN3, LSM14B, BCL7B, MDFI, HEXIM1, MYO9A, SQSTM1, WDR47, OSGEPL1,
HINFP, MAGEH1, H2BC4, DKKL1, ATP6V1E1, ACBD4, MAP7, ZNF205, RCE1, ANKS1A, KIAA0319, POP5, RNF40, NME7, ARAP1, CELF3, MTCH1, ARHGEF18, IFT27, ANKRD46, CLDN6, GDPD5, CFB, TMEM265, MEF2D,
CSNK1E, CASP9, DDB2, ING1, DYNC2I1, RIDA, NAB2, FOXO3, ATP6V0C, TSC22D4, ROM1, HDAC5, MPHOSPH8, NLGN3, CALCOCO1, PPP4C, EDC3, EHMT2, PLK3, GLO1, FKBPL, TSPYL2, ACOT13, MAPRE3, FBRS,
MARCHF2, CRYZL1, DDX10, ENPP4, GPR137B, KLF13, WDR19, ARF3, COPB2, ATP10D, MPPED2, SIX1, PIGQ, DYRK3, GRINA, DOC2A, HIBCH, RBM12B, CDC20, ZNF696, AAGAB, CREB3L2, BPHL, CALM1, CPT2,
NDUFV1, AGER, RAP1B, HAND2, NCAPD2, GADD45B, EPN2, GM2A, CEP70, ACP5, UBE2S, GNB1L, IRF7, ETV6, DPF1, KLHL26, GRWD1, NTRK1, ZBTB48, HSD17B14, CMTR1, TAF1, BCAM, PMS2, SAP25,
HOOK2, BAD, EML1, PRR14, SHC1, NFKBIL1, MSRB1, SH2B1, CYB561, CDK2AP2, NPDC1, NXPH4, TXNRD1, OCEL1, DNAJC8, PARP6, CDKN2D, BAZ2A, TRAFD1, RHOT2, PFKM, SDHB, MLF2, DGAT1, ASIC4,
CSNK1G1, GNG7, CDK5, CCL4, ABHD11, EFNA3, ZMIZ2, PAOX, UBE2H, TSEN34, LMAN2L, ZKSCAN5, ZFC3H1, SPCS1, POLR2J3, TARS2, ARHGEF3, IGF1R, SLC13A2, CD9, SFRP4, PAIP2B, PGAP6, TRIM62, TRPM8,
LRCH4, MLF1, ABCB8, GPN3, ZNF34, SALL2, SLC35A3, TUBG2, ZCCHC14, ARHGAP33, PRX, GIPR, UBN1, MED13L, SH3BP5, BLCAP, OPLAH, NUP133, HERC1, IQGAP1, SLC8B1, ADGRD2, LEMD3, PPY, GSTM2,
PRPF18, RNF34, ZNG1A, ZFTRAF1, SAP30L, ABCA7, UPF2, RUSF1, EBNA1BP2, ARHGAP25, MXI1, VAT1, ACTR5, FXYD7, TGM1, RASGRP2, LIAS, FURIN, OSTF1, NPR1, IRF3, MYF5, CATSPER2, FOXC1, BCKDK,
FGD6, TNNT1, HERC6, CTBP2, BCAS4, ERI3, CREG1, BAZ1B, EVX1, CIB2, SPATS2, CRX, SSH3, LDHD, CACNA2D2, ZMYM1, ST6GALNAC4, RASSF7, TM7SF2, HDAC7, S100A14, DUX4, CLIC5, HPSE, RAB21,
CLSTN3, ADIPOR1, MRNIP, TPMT, FUT7, UCP2, ASAP3, PIK3C2A, PSMD13, FBXO46, TMEM255A, KLF7, TSPYL5, OXCT2, ARMCX2, TUBA4A, STXBP2, RASL12, ACOT8, PPP2R5A, WDR44, RIC8A, RB1CC1, KANK3, ADRB2,
NPIPA6, ZNF14, EMD, BRF2, PDSS2, STX5, PDCD6, PPP1R16B, FBXL15, RALGAPB, PPP2R5B, RUNDC3A, RNF5, SLC6A7, DHX16, VAMP7, CD81, SMTN, SIRT3, RASA4B, OSGIN1, AAMP, NDNF, WIPF2, NDUFS8,
CTF1, DYNLT1, SLC46A3, TDP2, SNX3, TESK1, PTP4A3, GATA2, PIK3R2, SLC50A1, PGPEP1, RAB17, BMPR2, ATP6V0D1, CBX4, FUZ, TRAPPC3, CRABP2, SH3GL3, TMEM41B, ARL4C, DAG1, SPI1, CATSPERH, ZBP1,
CCS, EFHC1, OGA, BBS9, SNIP1, IFT57, EPHX1, LDB2, PODXL, SERPINB9, ATP6V1B1, MARF1, ORC4, SPTLC2, PIAS3, CBX7, ADRA2C, NCOA3, ZNF277, ELMO3, MGST3, HESX1, ATF7IP2, TBX4, ZBED8,
DTX2, MBD1, TMEM121, ARMC6, USB1, SIRT7, ARC, UBL5, DRC11, BAIAP3, DNM2, SPATA2, TPPP, KLF10, METTL25B, HLA-E, KL, TECR, MTERF4, EZR, PSMA5, MRPS22, BBS10, GGA2, CASP3,
H2AC25, MAGEB2, PCDH1, CYP46A1, PRAF2, AP1B1, ISG20L2, PIAS1, TNFSF10, REEP2, APEH, LUZP1, CDH15, UQCRH, CCL3L3, ITGA7, GNAI3, CYP17A1, TESK2, THSD7A, ATP1A3, WDCP, WIPI2, TMEM35A, NCOR2,
CEP290, HPCA, IL18BP, PITPNM1, ZNF7, NSD1, IER2, CNTN1, ASCL1, AHDC1, IKZF1, CHST8, ZBTB22, SMARCD3, BTN3A1, MYL10, GSDMB, ISCU, U2AF2, ITM2C, UNC119, KIAA0040, TAOK2, USP8, TRIM11,
IFI27, ATP6V0A1, YIPF2, GRB2, SLC5A2, GHR, MMUT, PIGH, ALX3, QRICH1, DMPK, CISD1, PLA2G7, RSRP1, NFS1, RUBCN, SMIM44, MBOAT7, PNRC1, ZNF324, SACK1E, ERCC2, SYNDIG1, NTAN1, UNC13A,
PICK1, HELZ, PSME2, CARD10, GPD1L, FUCA1, GMPPA, TDRD7, NAA10, KCTD17, ZNF195, METTL2A, NDUFB7, DDOST, FAM168A, RARA, IFT20, USP20, EIF5AL1, DSE, ZNF574, C2CD3, ZNF623, CLBA1, AASS,
CLPTM1, SCARB1, GPR20, GDE1, CACNA1H, WDR5B, KIF3A, SCGB1A1, STYXL1, SERPINI1, FOLR3, NOSIP, ZC3H15, TBXA2R, PRKCQ, ATP6V1H, RYBP, ZBTB7B, NPIPB6, LRRC42, DOK3, TCEAL2, ZKSCAN2, TPST2

Decreased expression (617):
SLC5A6, RPIA, ADI1, HMGA2, TRIB3, CCDC86, CNDP2, KEAP1, TLCD3A, TCERG1, PSMG1, PLOD3, PCBD1, STAP2, TLR4, PLEKHJ1, PGM1, SLC35F2, ETFB, GLOD4, NFKBIA, RRAGA, CCNA2, SUV39H1, BDH1,
POLE2, PCNA, PCK2, DSG2, TATDN2, SCCPDH, LOC124907782, CRYZ, PCCB, MRPS2, LSM6, FAIM, SLC25A13, DCTD, TMEM109, TIMM9, CHEK1, PLK1, MAPK13, TCTN1, SPAG7, PROS1, CD320, CDK1, CDK4,
TSPAN4, HEATR1, ITFG1, ITGB5, ISOC1, LRRC41, NUP85, ZW10, SLC7A5, SQOR, FOSL1, DCK, GTPBP8, ECH1, CDKN1B, TMEM97, SOAT2, VDAC1, NNT, PHF2, LAP3, UBE2C, ASGR2, CASP7, ACOT9,
RAP1GAP, PPP2R3C, PKIG, MRPS16, ERBB2, GTPBP6, AURKB, CCNB1, ST6GALNAC2, MRPL12, FXN, MELK, SACM1L, ENOPH1, MICALL1, POLR2I, PSMB10, HEBP1, ACOT2, FBXO7, SENP6, IARS2, PUF60, PAICS, DERA,
ALDH18A1, MYLK, B4GAT1, IGFBP1, USP22, TIMM13, ITIH2, SYPL1, KIF11, ANP32B, NCK2, TSPAN6, TIMCC, EXOSC8, MAP4K4, CRELD2, FCN1, BNIP3, TPM1, ANXA7, GNPDA1, SEC23A, NSMAF, NUP88, LPGAT1,
EPB41L4B, LMNB1, NR2F6, ATIC, SRMS, TNFRSF21, CDC25A, IGF2BP2, HSPD1, TM9SF3, UFC1, F5, TFDP1, MYBL2, CRTAP, AHSG, RRP12, MORC4, ELOVL6, RBFA, ORM2, KANK1, ZBED1, ERBB3, ATF5,
RPS4Y1, CPNE2, TTLL12, SOX4, FAM216A, KLHL21, MANEA, SPAG4, FOXM1, PSAT1, GFPT1, AGA, IL4R, SCRN1, ASPSCR1, RIOX2, ICAM3, AMBP, ANKRD44, DEPDC1, CA9, SLC2A8, CNPY3, ITPA, THOC1,
SPRY2, HMGCR, BIRC2, DUSP3, IDE, NCSTN, INHBE, MTR, DAZAP1, XRCC3, HADH, GBE1, FIS1, ZWINT, SLC35B1, HMGCS1, SKA1, APOA2, OGFRL1, GAR1, TOR1A, MRPL19, MZT2A, MTARC1, RCC1L,
SARS2, ASGR1, APOBEC3A_B, PMF1-BGLAP, ERO1A, SPATA20, CHD1L, SERPINA7, SLC20A1, GALE, RFC3, MTMR2, CAAP1, QTRT1, ARL2BP, AIMP2, HJURP, CHAF1A, APOB, EXT1, SPC25, DNAJC9, MYDGF, IPO5, ITGAE,
KIF4A, ALCAM, KIF15, ABL1, UBA2, FGFR4, TCEAL4, GTSE1, ECPAS, MAD2L1, SOX5, PGAM4, FEN1, AASDHPPT, PPP1R8, MYO19, TET3, NUP62, MLH1, DTL, A1CF, CASC3, GINS2, ADSL, CTDNEP1,
GINS3, MSANTD2, UBXN8, ADSS2, CLN6, PPIC, ALDH5A1, MAPK1IP1L, MGST2, DCPS, ARHGEF5, SPTAN1, MYL5, WEE1, ZMYND11, AURKA, PHC2, NEK3, DKK1, SSUH2, PXMP2, WDR12, TEAD4, SERPINA1, TIMELESS,
ENOSF1, SHMT2, MXRA8, IFRD2, LANCL2, ABCE1, NPC1L1, NSD2, DECR1, TERT, SH2D4A, SMC4, PTS, IRAK3, CST3, POLK, TXLNA, TICAM1, RHOBTB1, UGT2B15, FOXE1, TLE1, KYAT3, CARS2, PTPN3,
CDC73, TSR1, MBL2, CPB2, HNRNPA2B1, HYOU1, IARS1, SMN2, CYP2C9, C2CD2, SRC, TP53, RBX1, ATXN10, LRRC61, PFKL, SLC25A6, NUP54, STEAP3, MOSPD2, SGSH, PHKA1, TTR, BARD1, SLC7A1,
PRDX4, BUB1B, PLK4, NUS1, LSM7, PTER, URM1, CHURC1-FNTB, NFE2L2, CLDN1, RRS1, MPDU1, SEPTIN8, CASD1, SELL, ELAC2, IBTK, SLC2A2, POLA1, OXCT1, CDK6, DOCK5, NID2, MBNL1, SMYD5,
NOP14, RAD23B, NRIP1, CEBPG, CCL19, SLC2A1, XIAP, CCT3, VCAN, NME1, MZT2B, PEA15, APOH, UTP18, SAA4, F9, S100A13, MAPKAPK5, ERLIN1, CPNE3, ADORA2B, FHL2, SERPINC1, ARL14, HSD17B2,
USP13, NR1H4, PPIP5K2, RPH3AL, PDCD5, CD99, SMYD2, TF, NCAPH, VARS1, ATP5MC1, HTR1F, PYCR1, SLC27A2, PLCB4, IRAK1, UFL1, PARVB, VRK2, AGMAT, MPO, SPIN2B, GSTO1, SHCBP1, SERPIND1,
SLC43A1, SREK1, CEP170, FBXW4, EXOC5, LRIG1, RIMS1, RFX7, PAF1, C1QBP, HMGB2, ENTR1, UGT2B17, RANGAP1, MED17, MCM7, EIF4G1, MAK16, LATS1, ANKRD34C, PDE10A, CHAF1B, RRM2, ASB9, XRCC6,
PTPRM, CDK5R1, CTPS2, SEPTIN11, FAM174C, ORM1, CSF2RB, URB2, GRID1, ACOD1, SEH1L, TTF2, RCBTB1, DUOX2, ALG9, TFF2, FANCG, APOA1, CERS1, RAI14, TYMS, MGAT4B, NLE1, SDAD1, APOC3,
MRPL39, PPFIA4, CTSE, CDCA3, FERMT1, PARPBP, CA5A, RBBP4, APOE, UGT2B10, CCNJ, SLC25A46, EPHA2, ZIM2, FBXO5, CCT7, PSMA3, TSHR, ANAPC1, LYRM1, PTPN14, TMEM123, FBF1, TMA16, ALG5,
RCN1, STEAP1, POLR3D, TMED5, ZFY, SECISBP2, MCM5, SOAT1, TUBGCP5, CDC27, PRKAA1, PRPS2, XPOT, DUT, NETO2, CRYBG3, TUBGCP3, SNRNP40, LRP12, GNG4, SNRPA, CENPM, DHFR, KCNE2, RELN,
SMPD4, CFP, HDAC2, CD1D, FDFT1, FBL, NME2, FABP1, CUL5, PSMC1, MRPL24, EXOSC10, MAPK6, UTP20, SNU13, QDPR, GCN1, POLR1G, DCAF17, DPP3, PUM3, APOBEC1, CCT6A, WDR18, MCRS1,
CNIH1, LMF2, ITPRID2, MRPS7, SUMO4, RABEPK, MTO1, GPN1, WSB2, EIF2B4, STOML2, SLCO1B3, MYL1, LOC100652777, PFAS, CAPN15, LUZP2, SF3A3, TNFRSF10D, PVR, GSTM3, RAB32, YAP1, HGSNAT, FUT4,
FPR2, EML4, RNASE2, HPR, AGPAT5, ADH6, EPS8L3, MSRA, CCNH, GCNT2, ZPR1, POLE, AP1AR, PES1, NIT2, E2F8, HPD, SNRPE, TACC3, RNPEP, NLRX1, TRAF1, NGRN, THYN1, NEIL3,
ZNF324B, ELL2, RWDD3, PON2, SRPK1, CYP3A4, PKN2, NUDT21, RAB33B, SORD, RBL1, NES, MRM1, TNFRSF11B, CCND1, KCTD3, DDX56, BUB1, ANK3, GCFC2, MMP8, MATN3, RAD51C, SERPINA10, FST,
OGFOD3, LASP1, PARK7, SAP30, TPGS2, SLC7A11, SLC25A15, CTPS1, NDUFS3, ENO3, HMGB1, ASPM, MTHFD1, TNFRSF17, TMPO, STS, ACYP2

Set: CRCGN009_HEPG2_24H:K09
vorinostat 5.0 um perturbation at 24 h in HEPG2 (Carcinogenome)
